Challenged Bacille Calmette Guérin GSE76069 1
Mus musculus, Enrichr library RNAseq Automatic GEO Signatures Mouse

Study: GSE76069
Set type: genes differentially expressed between conditions of a GEO RNA-seq study

Up-regulated or higher (250):
1600014C10Rik 2510039O18Rik 5031439G07Rik Abcf3 Abhd16a Abhd17a Abhd4 Aco1 Actb Actr5 Adap1 Adipor1 Adprh Agap3 Agpat2 AI413582 Alyref Anapc2 Ankrd13a Ap3d1 Ap5s1 Arfgap1 Arhgap9 Arpc4 Dok1
Aspscr1 Atg4b Atp13a2 Atp6v0b B3gat3 Bag6 Casp7 Casp9 Cbr3 Cc2d1a Ccdc12 Ccdc22 Ccdc86 Cd68 Cdc42se1 Cdk20 Cdk2ap1 Cdk9 Cgrrf1 Chmp6 Chmp7 Ciao3 Cic Cln8 Clptm1
Clta Cmpk2 Cog1 Cog4 Commd7 Coro1b Csf1 Cstf1 Ctns Ctsh Cuedc2 CYHR1 Dcaf5 Dctn1 Dctn2 Dgcr2 Dgkz Dnaaf5 Dnase2a Dop1b Dpp3 Ebp Edc3 Efhd2 Ei24
Ell Espl1 Fbxo7 Fchsd1 Fermt3 Fgd3 Foxj2 Frmd8 Gga1 Gipc1 Git1 Gm10420 Gm20517 GM42742 Gm5617 Gm6055 Gmppb Gnai2 Gns Golga2 H6pd Hectd3 Hmgcl Hmox2 Il11ra1
Ilk Ints11 Itpkc Kdelr1 Keap1 Lamtor1 Lemd2 Lgals9 Llgl1 Lmf2 Lrp1 Lrrc14 Lrrc41 Ltbr Ly6a2 Map1s Map3k11 Map3k3 Marchf8 Mex3d Mfn2 Midn Mob3a Mgat1 Mroh1
Mrpl2 Mtx1 Mul1 Nabp2 Naga Nbeal2 Ncor2 Drg1 Nelfb Nfic Nfkbil1 Nlrx1 Nosip Nrros Nup214 Orai3 Otulin Pacs2 Pak4 Parp10 Pcif1 Pex14 Pex19 Pfdn2 Pgpep1
Pih1d1 Pkn1 Plbd2 Pld3 Pnkp Polr2g Polr3a Ppard Ppp1r10 Ppp2r5d Prune1 Prxl2b Ptcd1 Tep1 Pttg1ip Pxn Qng1 Rab3d Ralb Rhbdd3 Rnasek Rnf121 Rnf40 Rnf41 Rxra
Sap30bp Selenon Slc25a10 Slc27a4 Slc38a7 Slc39a7 Lat2 Smg9 Smurf1 Sppl3 Srf Stim1 Stoml2 STRA13 Strn4 Svbp Tada3 Tesk1 Tfeb Tmem115 Tmem120a Tmem184b Tmem219 Tmub2 Tnfrsf12a
Tnfrsf1a Tnfsf12 Tnpo2 Tob2 Tonsl Tor2a Tor3a Tpgs1 Trappc1 Trappc2l Triap1 Trim41 Trpc4ap Ttc7 Tubb2a Tubg1 Tyrobp Uap1l1 Ubac2 Ubald1 Ubox5 Ubtd1 Uck1 Urgcp Usf2
Usp18 Usp5 Vipas39 Vps11 Vps18 Vps25 Vps33a Vps35l Vps37b Vps51 Was Washc1 Wdr45b Wdr81 Wwp2 Yipf1 Ykt6 Zdhhc7 Zfp358 Zfpl1 Zfyve27 Zmat5 Znhit2 Zswim8 Zxda

Down-regulated or lower (250):
Abcb7, Abce1, Acsl3, AI987944, Akap9, Alkbh8, Ap1s2, Appl1, Atrx, BC005561, Bclaf1, Bet1, Bicd1, Bmi1, Bod1l, Brcc3, CAAA01180111.1, Cbx5, Cdc37l1, Cdc50a, Cep295, Cep57, Cetn3, Cfap97, Chordc1,
Cirsr, Cntrl, Cops2, Crbn, Cse1l, Cstf2, Cul4b, Cul5, Cwf19l2, Dars1, Ddx3y, Dhx36, Dmxl1, Dnajc2, Dnajc3, Dock11, Ebag9, Echdc1, Eif2a, Emc2, Eml4, Enkur, Ercc6l2, Fam76b, Fam8a1,
Far1, Fcho2, Fkbp3, Fnbp1l, G2e3, Gm10778, Gm14325, Gm14391, Gm15446, Gm17655, Gm20716, Gm44715, Gm45105, Gm4631, Gm9806, Gnpnat1, Gtpbp10, Hace1, Haus3, Haus6, Hnrnpr, Hsp90b1, Htatsf1, Igip, Kbtbd8,
Krr1, Lin9, Lrif1, Luc7l3, Magi3, Magt1, Manea, Matr3, Pcm1, Mllt3, Atr, Mphosph8, mt-Atp6, mt-Co1, mt-Co3, mt-Cytb, mt-Nd1, mt-Nd2, mt-Nd3, mt-Nd4, mt-Nd4l, mt-Nd5, mt-Nd6, Mynn, Mysm1,
N4bp2l2, Nbeal1, Nbn, Ndufaf4, Nek1, Nemf, Nfe2l3, Nol8, Nop58, Npat, Nudcd1, Orc2, Pals1, Papolg, Pcmtd1, Pcmtd2, Pds5b, Plagl1, Pnisr, Pnn, Polr3k, Ppil4, Ppp2r3a, Ppp3ca, Ppp3cb,
Prpf39, Prpf4b, Psg16, Ptpn4, Pus3, Pyroxd1, Rab39b, Rabgap1l, Rad50, Ralgapa1, Ranbp6, Rapgef6, Rb1, Rb1cc1, Rbm12b2, Rbm41, Rdx, Rfx7, Rmi1, Rnf138, Rock2, Rpf2, Rpp38, Rps6kb1, Rsbn1l,
Rsl1d1, Scfd1, Sclt1, Sec62, Senp6, Shprh, Skic3, Skint8, Slf1, Smarcad1, Smc1a, Smc3, Smc6, Smim10l1, Spag1, Spopl, Srek1, Srsf10, Stag1, Stag2, Strbp, Strn3, Tasor, Tasor2, Tbc1d8b,
Tdp2, Polk, Tfrc, Thoc1, Tmem184c, Tmtc2, Top2b, Trip11, Ttc14, Txlng, Ube2v2, Ube3a, Upf3b, Uty, Vma21, Vmn1r58, Vps13a, Washc4, Wdr43, Xlr4a, Xlr4c, Ythdc1, Ythdc2, Zbtb1, Zbtb41,
Zc3h14, Zdhhc20, Zfp1006, Zfp101, Zfp120, Zfp160, Zfp182, Zfp260, Zfp300, Zfp322a, Zfp329, Zfp386, Zfp397, Zfp433, Zfp455, Zfp518a, Zfp58, Zfp595, Zfp599, Zfp605, Zfp62, Zfp638, Zfp644, Zfp65, Zfp68,
Zfp712, Zfp729a, Zfp729b, Zfp738, Zfp748, Zfp758, Zfp760, Zfp780b, Zfp809, Zfp825, Zfp85, Zfp850, Zfp873, Zfp874a, Zfp942, Zfp943, Zfp950, Zfp958, Zfp966, Zfp97, Zfp998, Zfx, Zhx1, Zmym1, Zmym5
